Organism: Homo sapiens
Source: Harmonizome dataset Tahoe Therapeutics Tahoe 100M Perturbation Atlas
Set type: drug perturbation
Association: gene-drug perturbation associations by differential expression of gene following drug perturbation
Measurement: gene expression by RNA-seq

Increased expression (100):
PTGS2 FTH1 CXCL8 NPM1 HSP90B1 HILPDA HSP90AB1 HUWE1 OGA HNRNPA2B1 PRELID2 TMED2 POLR2A BZW1 YWHAE LDHA RSRC2 FAT1 HNRNPH1 KDM3A GOLGA4 EEF2 RPL13A EIF3A PPP1R15A
RNF145 TNFAIP2 UBA6 GIGYF2 SHB NUP58 ZNF841 SDC4 HDGF HNRNPA1 H1-0 RUNX2 MYH9 HNRNPU GPRC5A CALR PDIA6 ZNF292 PRRC2C ANXA2 CFB NACA EEF1G HNRNPDL RBM39
TBC1D22A RPL41 TTC3 RPS3 RPH3AL UBR5 CD47 COPA ZMIZ1 GANAB RPL26 FAM20C ZC3H11A SEC23A YME1L1 SF3B2 OS9 RPS27A EEF1A1 FUBP1 TNFRSF10B SUPT5H YWHAG SREK1 MIMS1
UBAP2L FHIP1A WDR43 SRP54 YTHDC1 HNRNPM KDM5B TMEM59 TMEM263 SCFD2 FAM13A ARF3 EYA1 BRWD3 EIF4B PTMA ADD3 MED15 BNIP3L SMOX PNN MARCHF6 SOD2 MATR3 PNISR

Decreased expression (100):
GAPDH, NRG1, ITGA2, VCL, TMEM156, CYP1B1, IFI27, ASPH, MT2A, HMGA2, SFTPA2, S100A6, HLA-B, NDRG1, ITGA1, POTEF, PHLDA1, FTL, PDE4D, LOC102724023, NTN4, DCBLD2, ZSWIM6, TMSB10, ENO2,
HSP90AA1, MAP1B, ERRFI1, NAMPT, YWHAZ, EXT1, ATP2B1, NRP1, B2M, ETV1, PLEKHA5, SOX4, ZFP36L1, S100A10, EGR1, ACTG1, HMGA1, PITPNC1, DUSP5, GBE1, TRIO, KCNMA1, IFI6, CD55, GNB1,
KLHL5, KCNQ5, LTBP1, ELL2, SYT1, ERO1A, KMT2E, MRPS6, HERC4, FOXP1, NUCKS1, ZC3HAV1, TBC1D8, ZBTB20, PRKCA, RPS24, LY6E, RASAL2, TXNIP, RPL35A, PRH1, FNBP1, MKLN1, CAPN2, IER3,
GPATCH2L, RAI14, MCL1, DUSP6, UBXN4, ERBIN, LOXL2, ARHGAP35, BPTF, SOX5, MAP4K4, LOC112694756, PALLD, AEBP2, RAB10, TPT1, PTBP3, TSC22D1, CLTC, UBC, PLCB1, LMNA, JMJD1C, TMSB4X, LYST

Set: Macitentan_SW 900
Macitentan perturbation in SW 900 cell line (Tahoe Therapeutics)
